# LJP006 MDAMB231 3H-celastrol-10

Organism: Homo sapiens
Source: Enrichr library LINCS L1000 Chem Pert
Set type: genes differentially expressed after treatment with a drug or compound
Resource: https://clue.io/

Up-regulated or higher (44):
- CXCR4 (C-X-C motif chemokine receptor 4)
- KLF4 (KLF transcription factor 4)
- CD9 (CD9 molecule)
- FOS (Fos proto-oncogene, AP-1 transcription factor subunit)
- SFN (stratifin)
- NR4A2 (nuclear receptor subfamily 4 group A member 2)
- DUSP5 (dual specificity phosphatase 5)
- JUNB (JunB proto-oncogene, AP-1 transcription factor subunit)
- ARHGEF2 (Rho/Rac guanine nucleotide exchange factor 2)
- CLDN10 (claudin 10)
- RGS2 (regulator of G protein signaling 2)
- DNAJB1 (DnaJ heat shock protein family (Hsp40) member B1)
- ADIRF (adipogenesis regulatory factor)
- CX3CR1 (C-X3-C motif chemokine receptor 1)
- PPP3CA (protein phosphatase 3 catalytic subunit alpha)
- RHOB (ras homolog family member B)
- IER2 (immediate early response 2)
- SRGN (serglycin)
- SNAP25 (synaptosome associated protein 25)
- HBB (hemoglobin subunit beta)
- ATF3 (activating transcription factor 3)
- HSPA1A (heat shock protein family A (Hsp70) member 1A)
- HSPA6 (heat shock protein family A (Hsp70) member 6)
- DUSP1 (dual specificity phosphatase 1)
- CCL4 (C-C motif chemokine ligand 4)
- JUN (Jun proto-oncogene, AP-1 transcription factor subunit)
- KDM4B (lysine demethylase 4B)
- PRUNE2 (prune homolog 2 with BCH domain)
- KRT23 (keratin 23)
- NR4A1 (nuclear receptor subfamily 4 group A member 1)
- PHLDA1 (pleckstrin homology like domain family A member 1)
- MUC16 (mucin 16, cell surface associated)
- ZFP36 (ZFP36 zinc finger CCCH-type)
- AZGP1 (alpha-2-glycoprotein 1, zinc-binding)
- FOSB (FosB proto-oncogene, AP-1 transcription factor subunit)
- GADD45B (growth arrest and DNA damage inducible beta)
- EGR1 (early growth response 1)
- EGR3 (early growth response 3)
- BTG2 (BTG anti-proliferation factor 2)
- GPM6B (glycoprotein M6B)
- BANK1 (B cell scaffold protein with ankyrin repeats 1)
- KIF14 (kinesin family member 14)
- MMP7 (matrix metallopeptidase 7)
- DHRS2 (dehydrogenase/reductase 2)

Down-regulated or lower (34):
RFTN1, OASL, GOLGA8A, DUOX2, FAS, EFEMP1, AREG, RBM3, MAP7, IFI44L, CFH, AKR1C1, FABP5, PLK1, RHOBTB3, MYO1B, ATP13A3, GOLT1B, OXA1L, ADM, F5, RETREG1, IGFBP6, FST, RARRES1,
AKR1C2, GLUL, CCNE2, PHACTR2, TENT5A, THBS1, CDH2, CREB1, TIMP3
